CPC006 PL21 6H-BRD-K57080016-80.0
Homo sapiens, Enrichr library LINCS L1000 Chem Pert

Set type: genes differentially expressed after treatment with a drug or compound
Resource: https://clue.io/

Up-regulated or higher (97):
- NTRK2 (neurotrophic receptor tyrosine kinase 2)
- APBA1 (amyloid beta precursor protein binding family A member 1)
- HCCS (holocytochrome c synthase)
- ADH5 (alcohol dehydrogenase 5 (class III), chi polypeptide)
- ELP3 (elongator acetyltransferase complex subunit 3)
- DRD2 (dopamine receptor D2)
- PKP3 (plakophilin 3)
- ASRGL1 (asparaginase and isoaspartyl peptidase 1)
- EI24 (EI24 autophagy associated transmembrane protein)
- FBXO9 (F-box protein 9)
- FAM135A (family with sequence similarity 135 member A)
- ADSL (adenylosuccinate lyase)
- BRD3OS (BRD3 opposite strand)
- ANAPC5 (anaphase promoting complex subunit 5)
- ENTREP3 (endosomal transmembrane epsin interactor 3)
- C2CD2L (C2CD2 like)
- EIF4B (eukaryotic translation initiation factor 4B)
- DTL (denticleless E3 ubiquitin protein ligase adapter)
- PPP2R5D (protein phosphatase 2 regulatory subunit B'delta)
- TRIM13 (tripartite motif containing 13)
- MSRA (methionine sulfoxide reductase A)
- SYNRG (synergin gamma)
- EPHA3 (EPH receptor A3)
- CHML (CHM like Rab escort protein)
- MAGOHB (mago homolog B, exon junction complex subunit)
- SNCA (synuclein alpha)
- HIGD2A (HIG1 hypoxia inducible domain family member 2A)
- CAPRIN1 (cell cycle associated protein 1)
- ZNF821 (zinc finger protein 821)
- DMWD (DM1 locus, WD repeat containing)
- APMAP (adipocyte plasma membrane associated protein)
- FBXL6 (F-box and leucine rich repeat protein 6)
- CCND2 (cyclin D2)
- HNRNPD (heterogeneous nuclear ribonucleoprotein D)
- STX1A (syntaxin 1A)
- ZWINT (ZW10 interacting kinetochore protein)
- GRN (granulin precursor)
- CDC14B (cell division cycle 14B)
- GRIK1 (glutamate ionotropic receptor kainate type subunit 1)
- HHLA1 (HHLA1 neighbor of OC90)
- DLGAP2 (DLG associated protein 2)
- LSM14A (LSM14A mRNA processing body assembly factor)
- GORASP2 (golgi reassembly stacking protein 2)
- CCL25 (C-C motif chemokine ligand 25)
- NRXN3 (neurexin 3)
- EPOR (erythropoietin receptor)
- ELOC (elongin C)
- PLXNB2 (plexin B2)
- AAK1 (AP2 associated kinase 1)
- APAF1 (apoptotic peptidase activating factor 1)
- ZNF83 (zinc finger protein 83)
- TPI1 (triosephosphate isomerase 1)
- SHB (SH2 domain containing adaptor protein B)
- CDH3 (cadherin 3)
- ALDH9A1 (aldehyde dehydrogenase 9 family member A1)
- HEY1 (hes related family bHLH transcription factor with YRPW motif 1)
- ANKRD26 (ankyrin repeat domain 26)
- CLCA2 (chloride channel accessory 2)
- WASHC3 (WASH complex subunit 3)
- FOSL2 (FOS like 2, AP-1 transcription factor subunit)
- ALDOA (aldolase, fructose-bisphosphate A)
- C2CD5 (C2 calcium dependent domain containing 5)
- TBC1D1 (TBC1 domain family member 1)
- CALU (calumenin)
- BRWD1 (bromodomain and WD repeat domain containing 1)
- ETV2 (ETS variant transcription factor 2)
- NRP2 (neuropilin 2)
- TALDO1 (transaldolase 1)
- CUL5 (cullin 5)
- GRID2 (glutamate ionotropic receptor delta type subunit 2)
- CDHR1 (cadherin related family member 1)
- TRPM3 (transient receptor potential cation channel subfamily M member 3)
- TRIB3 (tribbles pseudokinase 3)
- ATN1 (atrophin 1)
- LILRA5 (leukocyte immunoglobulin like receptor A5)
- DNTTIP2 (deoxynucleotidyltransferase terminal interacting protein 2)
- ENPP1 (ectonucleotide pyrophosphatase/phosphodiesterase 1)
- ERLIN1 (ER lipid raft associated 1)
- ESR1 (estrogen receptor 1)
- ARID4B (AT-rich interaction domain 4B)
- CLEC1B (C-type lectin domain family 1 member B)
- AGL (amylo-alpha-1,6-glucosidase and 4-alpha-glucanotransferase)
- PPIA (peptidylprolyl isomerase A)
- JUN (Jun proto-oncogene, AP-1 transcription factor subunit)
- CDC14A (cell division cycle 14A)
- ODAD2 (outer dynein arm docking complex subunit 2)
- PRDM2 (PR/SET domain 2)
- HIGD1B (HIG1 hypoxia inducible domain family member 1B)
- KLHL26 (kelch like family member 26)
- FAM234B (family with sequence similarity 234 member B)
- SLC19A4P (solute carrier family 19 member 4, pseudogene)
- AXIN1 (axin 1)
- MARS1 (methionyl-tRNA synthetase 1)
- OGT (O-linked N-acetylglucosamine (GlcNAc) transferase)
- ZXDB (zinc finger X-linked duplicated B)
- KLF9 (KLF transcription factor 9)
- CCNC (cyclin C)

Down-regulated or lower (72):
- LPGAT1 (lysophosphatidylglycerol acyltransferase 1)
- YJU2 (YJU2 splicing factor homolog)
- HSPH1 (heat shock protein family H (Hsp110) member 1)
- ETV6 (ETS variant transcription factor 6)
- FLNB (filamin B)
- IGHM (immunoglobulin heavy constant mu)
- NRAS (NRAS proto-oncogene, GTPase)
- CPNE6 (copine 6)
- ARF1 (ARF GTPase 1)
- CHMP6 (charged multivesicular body protein 6)
- COBLL1 (cordon-bleu WH2 repeat protein like 1)
- FN1 (fibronectin 1)
- RAI14 (retinoic acid induced 14)
- ARRB2 (arrestin beta 2)
- CCL5 (C-C motif chemokine ligand 5)
- FUBP3 (far upstream element binding protein 3)
- DDX18 (DEAD-box helicase 18)
- CTSD (cathepsin D)
- ABCA5 (ATP binding cassette subfamily A member 5)
- CCR9 (C-C motif chemokine receptor 9)
- ARL1 (ARF like GTPase 1)
- CRISP3 (cysteine rich secretory protein 3)
- HCG4 (HLA complex group 4)
- SH3BP5 (SH3 domain binding protein 5)
- CA4 (carbonic anhydrase 4)
- CLIC3 (CLIC family member 3)
- IKBKE (inhibitor of nuclear factor kappa B kinase subunit epsilon)
- ADRB1 (adrenoceptor beta 1)
- C6orf62 (chromosome 6 open reading frame 62)
- GART (phosphoribosylglycinamide formyltransferase, phosphoribosylglycinamide synthetase, phosphoribosylaminoimidazole synthetase)
- ACKR1 (atypical chemokine receptor 1 (Duffy blood group))
- GABRE (gamma-aminobutyric acid type A receptor subunit epsilon)
- TNIP1 (TNFAIP3 interacting protein 1)
- TEX41 (testis expressed 41)
- SMNDC1 (survival motor neuron domain containing 1)
- ABCA6 (ATP binding cassette subfamily A member 6)
- SSBP2 (single stranded DNA binding protein 2)
- CPNE1 (copine 1)
- ITGB4 (integrin subunit beta 4)
- DLG1 (discs large MAGUK scaffold protein 1)
- CENPC (centromere protein C)
- PPWD1 (peptidylprolyl isomerase domain and WD repeat containing 1)
- XBP1 (X-box binding protein 1)
- IKBKB (inhibitor of nuclear factor kappa B kinase subunit beta)
- HTR5A (5-hydroxytryptamine receptor 5A)
- EML3 (EMAP like 3)
- FAM149B1 (family with sequence similarity 149 member B1)
- DSG2 (desmoglein 2)
- OLFML2B (olfactomedin like 2B)
- CDK1 (cyclin dependent kinase 1)
- LAMA3 (laminin subunit alpha 3)
- CR2 (complement C3d receptor 2)
- FOLR1 (folate receptor alpha)
- GHRHR (growth hormone releasing hormone receptor)
- CHAT (choline O-acetyltransferase)
- NCK2 (NCK adaptor protein 2)
- CCND3 (cyclin D3)
- INAVA (innate immunity activator)
- GCNT3 (glucosaminyl (N-acetyl) transferase 3, mucin type)
- HFE (homeostatic iron regulator)
- DPP6 (dipeptidyl peptidase like 6)
- EXTL3 (exostosin like glycosyltransferase 3)
- CEP170 (centrosomal protein 170)
- H4C4 (H4 clustered histone 4)
- HDAC6 (histone deacetylase 6)
- EED (embryonic ectoderm development)
- FBXO9 (F-box protein 9)
- HOXA10 (homeobox A10)
- HLA-DPA1 (major histocompatibility complex, class II, DP alpha 1)
- PTK2 (protein tyrosine kinase 2)
- ABHD2 (abhydrolase domain containing 2, acylglycerol lipase)
- ARHGAP15 (Rho GTPase activating protein 15)
